CPC009 MCF7 6H-BRD-K52321331-10.0
Homo sapiens, Enrichr library LINCS L1000 Chem Pert

Set type: genes differentially expressed after treatment with a drug or compound
Resource: https://clue.io/

Up-regulated or higher (211):
AASS, ABCA4, ABCF2, ABHD2, ACAN, ACTG1, ADCYAP1, ADH5, ADRA1A, AIMP2, AK2, AKR1C2, AKT1, ALDOB, AMACR, AMDHD2, AMIGO2, AMT, AMZ2, ANXA4, APBA1, APEH, ARHGAP19, ARHGAP22, ARHGAP28,
ARHGAP33, ARHGAP35, ARHGEF3, ARID1A, ARL4C, ARL6IP1, ASRGL1, ATAD2, ATG4B, ATP11A, ATP6V0A1, AURKA, BAIAP2, BAP1, BATF, BCAT2, BHLHE40, BHMT, BIRC2, BMP8A, BTD, C11orf71, C2CD2L, C5, C6orf62,
CACNB1, CACNG4, CACNG5, CACYBP, CALM3, CAPN10, CASKIN2, CAV1, CAV2, CBX3, CCDC144A, CCDC22, CCDC30, CCDC7, CCL25, CCR9, CD40, CD84, CDC40, CDH15, CDHR1, CDK12, CDKN2D, CDV3, CELF2,
CEP68, CFH, CHD8, CHMP1B, CHRNA9, CLDN7, CLN3, CLOCK, CLU, CNPY2, CNTN1, COL1A1, COLGALT2, CORO1A, CPNE6, CREB1, CREBL2, CRKL, CRTC3, CRY2, CTBS, CYLD, CYP2A7, DBH, DCLK1,
DDX28, DDX31, DECR2, DHPS, DICER1, DMWD, DNMT3L, DPM2, DSG2, DTL, DUSP5, DYNLT1, EDEM3, ELAVL1, EN1, ENDOU, ENSA, EP300, EPOR, ERAL1, ERLIN1, ESR1, ETV2, FAIM, FAM149B1,
FBL, FBXL12, FBXW10B, FLJ42627, FOXC2, FOXG1, FSCN1, GABRB3, GAPDH, GBP2, GHR, GLP2R, GLUL, GPR22, GRN, GTF2H3, GYPA, H4C4, HDAC6, HEBP1, HEMK1, HLA-DOA, HLA-DQB1, HLF, HLTF,
HMGA2, HNF4G, HOMER2, HSD17B11, HSP90B1, HSPH1, IGF2R, IGHM, IKBKB, IKBKE, IL16, ITGA4, ITPR1, JPT2, KIRREL1, LAP3, LOX, LOXL1, MBNL2, MELK, MIA2, MPIG6B, MTHFD2, NABP1, NKAPD1,
NOP16, NOTCH1, NPR1, NREP, OGFRL1, PKP3, PLS1, PMM2, PPARG, PRY, PSMB8, PTK2B, REEP5, REG1CP, RENBP, RITA1, SH3BP5, SIRT3, SLC25A13, SLC5A6, SMNDC1, SNHG32, SNX6, SORBS3, SPDL1,
STIMATE, SYNGR3, TANK, TBC1D1, TCP11L1, TLCD3A, TMEM258, TRAPPC3, VWA7, ZC3H7B, ZNF586

Down-regulated or lower (62):
- ADGRG1 (adhesion G protein-coupled receptor G1)
- ADI1 (acireductone dioxygenase 1)
- AGER (advanced glycosylation end-product specific receptor)
- AOX1 (aldehyde oxidase 1)
- ARID4B (AT-rich interaction domain 4B)
- ASPN (asporin)
- ATP2A3 (ATPase sarcoplasmic/endoplasmic reticulum Ca2+ transporting 3)
- ATP8B2 (ATPase phospholipid transporting 8B2)
- BABAM2 (BRISC and BRCA1 A complex member 2)
- CALM1 (calmodulin 1)
- CCDC33 (coiled-coil domain containing 33)
- CCDC40 (coiled-coil domain 40 molecular ruler complex subunit)
- CCL22 (C-C motif chemokine ligand 22)
- CMPK1 (cytidine/uridine monophosphate kinase 1)
- COCH (cochlin)
- COPB2 (coat protein complex I subunit beta 2)
- CPNE3 (copine 3)
- CSGALNACT2 (chondroitin sulfate N-acetylgalactosaminyltransferase 2)
- CTNNA1 (catenin alpha 1)
- CTSE (cathepsin E)
- CTTN (cortactin)
- CXCL2 (C-X-C motif chemokine ligand 2)
- DCP1A (decapping mRNA 1A)
- DCPS (decapping enzyme, scavenger)
- DPP6 (dipeptidyl peptidase like 6)
- EIF1 (eukaryotic translation initiation factor 1)
- ERG28 (ergosterol biosynthesis 28 homolog)
- EYA2 (EYA transcriptional coactivator and phosphatase 2)
- FZD9 (frizzled class receptor 9)
- GNPAT (glyceronephosphate O-acyltransferase)
- HIF1AN (hypoxia inducible factor 1 subunit alpha inhibitor)
- HS3ST1 (heparan sulfate-glucosamine 3-sulfotransferase 1)
- IPO13 (importin 13)
- JMJD6 (jumonji domain containing 6, arginine demethylase and lysine hydroxylase)
- KRT16 (keratin 16)
- LPGAT1 (lysophosphatidylglycerol acyltransferase 1)
- MAMLD1 (mastermind like domain containing 1)
- PDE4DIP (phosphodiesterase 4D interacting protein)
- PFKL (phosphofructokinase, liver type)
- PLEKHH3 (pleckstrin homology, MyTH4 and FERM domain containing H3)
- PLSCR2 (phospholipid scramblase 2)
- POLR1HASP (POLR1H antisense, pseudogene)
- PPIA (peptidylprolyl isomerase A)
- PUM2 (pumilio RNA binding family member 2)
- SESN1 (sestrin 1)
- SLC29A1 (solute carrier family 29 member 1 (Augustine blood group))
- SOX11 (SRY-box transcription factor 11)
- ST7 (suppression of tumorigenicity 7)
- TMCO1 (transmembrane and coiled-coil domains 1)
- TMEM97 (transmembrane protein 97)
- YRDC (yrdC N6-threonylcarbamoyltransferase domain containing)
- ZNF84 (zinc finger protein 84)
- ZNF93 (zinc finger protein 93)
- ZNHIT1 (zinc finger HIT-type containing 1)
- ZNRF4 (zinc and ring finger 4)
- ZP2 (zona pellucida glycoprotein 2)
- ZPBP (zona pellucida binding protein)
- ZRSR2 (zinc finger CCCH-type, RNA binding motif and serine/arginine rich 2)
- ZSCAN12 (zinc finger and SCAN domain containing 12)
- ZSCAN16 (zinc finger and SCAN domain containing 16)
- ZYX (zyxin)
- ZZEF1 (zinc finger ZZ-type and EF-hand domain containing 1)
